Organism: Homo sapiens
Source: Harmonizome dataset Tahoe Therapeutics Tahoe 100M Perturbation Atlas
Set type: drug perturbation
Association: gene-drug perturbation associations by differential expression of gene following drug perturbation
Measurement: gene expression by RNA-seq

Increased expression (100):
HSP90AB1 TOP2A MSN RPS2 HSP90AA1 CCL2 RPL21 CENPF GLS2 ANP32B RPS12 NPM1 CSF1 VMP1 ZFP36L1 MT2A PTBP3 SP3 GOLGA4 NUCKS1 RPS6 RPLP2 DSTN RPS7 ANXA5
CALM2 KTN1 RPS8 YWHAQ ARRDC3 ZFP36 CKAP5 SETD5 NAV2 TGFB2 UACA SET PLK2 ARL6IP1 NLGN1 PNN FOSL1 NRIP1 HADHA POTEF KDELR1 RPL23 TPX2 GPRC5A MKI67
ALCAM PNISR RNF145 TPM3 LDHB CENPE CKAP2 RPL17-C18orf32 WDR43 ANKRD33B POLR2B SRRM1 RARS1 PCBP2 MFF H1-4 DDIT4 CDK1 RNF220 BIRC3 SREK1 ETS1 HNRNPDL TMF1 RPS3
CXCL3 MMADHC H1-2 RUNX1 RFC3 HNRNPM NFE2L1 TMA7 PRPF40A AP2B1 RPL23A SRSF11 COX6C SERF2 NACA KIF4A VCAM1 MTHFD2 MYBL1 TBK1 WDR26 ACBD3 NFAT5 ANLN YWHAE

Decreased expression (100):
- IGFBP3 (insulin like growth factor binding protein 3)
- FRMD4A (FERM domain containing 4A)
- HSPA5 (heat shock protein family A (Hsp70) member 5)
- VIM (vimentin)
- ASPH (aspartate beta-hydroxylase)
- NDRG1 (N-myc downstream regulated 1)
- TMSB10 (thymosin beta 10)
- HLA-B (major histocompatibility complex, class I, B)
- HSP90B1 (heat shock protein 90 beta family member 1)
- SOD2 (superoxide dismutase 2)
- CA12 (carbonic anhydrase 12)
- FTH1 (ferritin heavy chain 1)
- SCD (stearoyl-CoA desaturase)
- CP (ceruloplasmin)
- RNF213 (ring finger protein 213)
- ICAM1 (intercellular adhesion molecule 1)
- SERPINE1 (serpin family E member 1)
- FTL (ferritin light chain)
- TRIO (trio Rho guanine nucleotide exchange factor)
- SPARC (secreted protein acidic and cysteine rich)
- RPL35A (ribosomal protein L35a)
- CTSD (cathepsin D)
- LOC112694756 (uncharaterized LOC112694756)
- YWHAZ (tyrosine 3-monooxygenase/tryptophan 5-monooxygenase activation protein zeta)
- MAP1B (microtubule associated protein 1B)
- TXNRD1 (thioredoxin reductase 1)
- GAPDH (glyceraldehyde-3-phosphate dehydrogenase)
- UBC (ubiquitin C)
- APOL1 (apolipoprotein L1)
- LMAN1 (lectin, mannose binding 1)
- RAB1A (RAB1A, member RAS oncogene family)
- TPT1 (tumor protein, translationally-controlled 1)
- COPA (coat protein complex I subunit alpha)
- GLIS3 (GLIS family zinc finger 3)
- RRBP1 (ribosome binding protein 1)
- CAVIN1 (caveolae associated protein 1)
- IARS1 (isoleucyl-tRNA synthetase 1)
- SPAG9 (sperm associated antigen 9)
- ARF1 (ARF GTPase 1)
- LMNA (lamin A/C)
- PKM (pyruvate kinase M1/2)
- CALR (calreticulin)
- HLA-E (major histocompatibility complex, class I, E)
- APP (amyloid beta precursor protein)
- COL4A2 (collagen type IV alpha 2 chain)
- ZCCHC7 (zinc finger CCHC-type containing 7)
- ZC3HAV1 (zinc finger CCCH-type containing, antiviral 1)
- PARP14 (poly(ADP-ribose) polymerase family member 14)
- TPM4 (tropomyosin 4)
- TFPI2 (tissue factor pathway inhibitor 2)
- P4HA2 (prolyl 4-hydroxylase subunit alpha 2)
- SP100 (SP100 nuclear body protein)
- HBP1 (HMG-box transcription factor 1)
- HLA-C (major histocompatibility complex, class I, C)
- RPLP1 (ribosomal protein lateral stalk subunit P1)
- PALLD (palladin, cytoskeletal associated protein)
- ZSWIM6 (zinc finger SWIM-type containing 6)
- TKT (transketolase)
- SDCBP (syndecan binding protein)
- GFPT1 (glutamine--fructose-6-phosphate transaminase 1)
- JUN (Jun proto-oncogene, AP-1 transcription factor subunit)
- ITGA3 (integrin subunit alpha 3)
- ACSL4 (acyl-CoA synthetase long chain family member 4)
- KPNB1 (karyopherin subunit beta 1)
- MORF4L2 (mortality factor 4 like 2)
- FUS (FUS DNA/RNA binding protein)
- TRAM1 (translocation associated membrane protein 1)
- ANXA2 (annexin A2)
- ABL2 (ABL proto-oncogene 2, non-receptor tyrosine kinase)
- UGDH (UDP-glucose 6-dehydrogenase)
- FKBP10 (FKBP prolyl isomerase 10)
- TLN1 (talin 1)
- EPS8 (EGFR pathway substrate 8, signaling adaptor)
- AFF4 (ALF transcription elongation factor 4)
- KCNMA1 (potassium calcium-activated channel subfamily M alpha 1)
- GNAS (GNAS complex locus)
- TSHZ2 (teashirt zinc finger homeobox 2)
- ANXA4 (annexin A4)
- RIGI (RNA sensor RIG-I)
- IQGAP1 (IQ motif containing GTPase activating protein 1)
- CD44 (CD44 molecule (IN blood group))
- CD82 (CD82 molecule)
- HNRNPA2B1 (heterogeneous nuclear ribonucleoprotein A2/B1)
- RAB10 (RAB10, member RAS oncogene family)
- SLC7A11 (solute carrier family 7 member 11)
- EEF2 (eukaryotic translation elongation factor 2)
- CANX (calnexin)
- MARCKS (myristoylated alanine rich protein kinase C substrate)
- ESYT2 (extended synaptotagmin 2)
- TTC3 (tetratricopeptide repeat domain 3)
- RPL34 (ribosomal protein L34)
- CKAP4 (cytoskeleton associated protein 4)
- HLA-A (major histocompatibility complex, class I, A)
- GLG1 (golgi glycoprotein 1)
- RAD21 (RAD21 cohesin complex component)
- ARPC2 (actin related protein 2/3 complex subunit 2)
- PXDN (peroxidasin)
- RPL19 (ribosomal protein L19)
- TBL1XR1 (TBL1X/Y related 1)
- HIPK2 (homeodomain interacting protein kinase 2)

Gene set: Procainamide (hydrochloride)_A498
Procainamide (hydrochloride) perturbation in A498 cell line (Tahoe Therapeutics)
